Experiment: NFKB1 INACTIVATION HUMAN GSE20667 CREEDSID GENE 2577 UP
Species: Homo sapiens
Database: ChEA3 benchmark signatures
Content: genes that go up after a single transcription factor is knocked out, knocked down or overexpressed (GEO study)

Genes (220):
ABHD3, ABRACL, ACTG1, ADIPOR2, AHCY, AIDA, ALDOA, ANKRD36B, ATF4, ATOSA, ATP5F1B, BIRC2, BTG1, BUD31, BZW1, CALM1, CCNB1IP1, CCT3, CEBPB, CFL1, CKS2, CRNDE, CS, CYP51A1, DCAF6,
DDIT3, DDX6, DNAJC9, DPYSL2, DTL, DUSP14, EEF1A1, EEF1A1P9, EEF1B2, EEF2, EIF1, EIF3E, EIF3L, EIF4A3, ENO1, ERP29, FAM53C, FDFT1, FEN1, GADD45A, GARS1, GCH1, GGCT, GLO1, GMNN,
GSKIP, HACD3, HAT1, HERPUD1, HEXB, HMGCR, HMGCS1, HMGN3, HNRNPUL2-BSCL2, HSP90AB1, HSPD1, HUWE1, IDI1, IER5, IFT20, IMPDH2, INSIG1, IRS2, ISOC1, JOSD1, JUN, JUND, KHDC4, KLF10, KLHL15,
KPNB1, KTN1, LBH, LCLAT1, LEMD3, LRRC58, LRRC8A, LTA4H, LYSMD3, MALAT1, MAP1LC3B, MIF, MKNK2, MMADHC, MOB1B, MRFAP1L1, MSMO1, MT-ATP6, MT-CO1, MT-CO2, MT-ND2, MT-ND3, MT1F, MT1G, MT1H,
MT1HL1, MT1X, MT2A, MTHFD2, NACA4P, NAP1L1, NARF, NDUFS5, NFKBIA, NME1-NME2, NOP53, NOP56, NPC2, NPIPB5, NPM1, NPTN, NUCLEOLIN, NUDT19, OAT, OCIAD2, PABPC3, PCNA, PKIA, PMAIP1, PRR11,
PTTG1IP, RACK1, RALY, RBM4, RBMX, RCC1, RFC4, RGS2, RNF168, RPL10A, RPL11, RPL12, RPL13A, RPL13AP6, RPL14, RPL15, RPL17, RPL21, RPL23A, RPL24, RPL26, RPL29, RPL3, RPL30, RPL31,
RPL36, RPL36A, RPL37, RPL39, RPL4, RPL5, RPL6, RPL7A, RPL8, RPL9, RPLP0P6, RPS13, RPS14, RPS14P3, RPS15A, RPS16, RPS17, RPS18, RPS2, RPS25, RPS27, RPS27A, RPS3, RPS3A, RPS7,
RPS8, RPS9, RTN3, SAC3D1, SACS, SARAF, SEC11A, SERTAD1, SETP4, SFPQ, SGPP1, SIRT1, SLBP, SLC30A1, SLC38A2, SLC3A2, SLC7A5, SNHG1, SNHG6, SQLE, TFRC, TKT, TMEM14A, TMEM14B, TPT1,
TRIB3, TUBA1A, TUBB2A, TXNRD1, UAP1, UBC, UHMK1, USP1, VDAC2, VIM, YBX1, YWHAE, YWHAG, YWHAQ, YWHAZ, ZC3HAV1, ZFAS1, ZNF286B, ZNF665, ZNF721
